Gene set: Belinostat_NCI-H1573
Species: Homo sapiens
Database: Harmonizome dataset Tahoe Therapeutics Tahoe 100M Perturbation Atlas
Description: Belinostat perturbation in NCI-H1573 cell line (Tahoe Therapeutics)
Set type: drug perturbation
Association: gene-drug perturbation associations by differential expression of gene following drug perturbation
Measurement: gene expression by RNA-seq

Increased expression (100):
- EGFR (epidermal growth factor receptor)
- INTS6 (integrator complex subunit 6)
- CANX (calnexin)
- SOD2 (superoxide dismutase 2)
- HDLBP (high density lipoprotein binding protein)
- P4HB (prolyl 4-hydroxylase subunit beta)
- GNPDA1 (glucosamine-6-phosphate deaminase 1)
- ERO1A (endoplasmic reticulum oxidoreductase 1 alpha)
- LMO7 (LIM domain 7)
- TMTC2 (transmembrane O-mannosyltransferase targeting cadherins 2)
- PTGS2 (prostaglandin-endoperoxide synthase 2)
- SEC31A (SEC31 homolog A, COPII component)
- AGO2 (argonaute RISC catalytic component 2)
- NFKBIA (NFKB inhibitor alpha)
- DSCAM (DS cell adhesion molecule)
- SAMD4A (sterile alpha motif domain containing 4A)
- NGLY1 (N-glycanase 1)
- CD55 (CD55 molecule (Cromer blood group))
- FTH1 (ferritin heavy chain 1)
- BNIP3L (BCL2 interacting protein 3 like)
- BACE2 (beta-secretase 2)
- ANXA2 (annexin A2)
- CAMTA1 (calmodulin binding transcription activator 1)
- AHNAK (AHNAK nucleoprotein)
- OGA (O-GlcNAcase)
- NSUN6 (NOP2/Sun RNA methyltransferase 6)
- ARIH1 (ariadne RBR E3 ubiquitin protein ligase 1)
- CES1 (carboxylesterase 1)
- PPP1R15A (protein phosphatase 1 regulatory subunit 15A)
- KCNMA1 (potassium calcium-activated channel subfamily M alpha 1)
- PCBP2 (poly(rC) binding protein 2)
- MCL1 (MCL1 apoptosis regulator, BCL2 family member)
- BZW1 (basic leucine zipper and W2 domains 1)
- PATJ (PATJ crumbs cell polarity complex component)
- PLEC (plectin)
- GOLGB1 (golgin B1)
- WASF2 (WASP family member 2)
- HNRNPA2B1 (heterogeneous nuclear ribonucleoprotein A2/B1)
- ABLIM1 (actin binding LIM protein 1)
- RABGEF1 (RAB guanine nucleotide exchange factor 1)
- HNRNPU (heterogeneous nuclear ribonucleoprotein U)
- NDE1 (nudE neurodevelopment protein 1)
- ZBTB20 (zinc finger and BTB domain containing 20)
- SPDYA (speedy/RINGO cell cycle regulator family member A)
- REL (REL proto-oncogene, NF-kB subunit)
- HERC4 (HECT and RLD domain containing E3 ubiquitin protein ligase 4)
- HOMER1 (homer scaffold protein 1)
- GRB10 (growth factor receptor bound protein 10)
- RBPJ (recombination signal binding protein for immunoglobulin kappa J region)
- PYGL (glycogen phosphorylase L)
- NR4A1 (nuclear receptor subfamily 4 group A member 1)
- IRF1 (interferon regulatory factor 1)
- SLC9D1 (solute carrier family 9 member D1)
- TMED2 (transmembrane p24 trafficking protein 2)
- ZKSCAN1 (zinc finger with KRAB and SCAN domains 1)
- TRAPPC9 (trafficking protein particle complex subunit 9)
- PJA2 (praja ring finger ubiquitin ligase 2)
- GOLGA3 (golgin A3)
- ATXN1 (ataxin 1)
- ARRDC3 (arrestin domain containing 3)
- HBP1 (HMG-box transcription factor 1)
- CSNK1A1 (casein kinase 1 alpha 1)
- SQSTM1 (sequestosome 1)
- KLHL24 (kelch like family member 24)
- MINDY2 (MINDY lysine 48 deubiquitinase 2)
- EEF1G (eukaryotic translation elongation factor 1 gamma)
- CCNG2 (cyclin G2)
- PTPRJ (protein tyrosine phosphatase receptor type J)
- AEBP2 (AE binding protein 2)
- RAD21 (RAD21 cohesin complex component)
- EYA2 (EYA transcriptional coactivator and phosphatase 2)
- DDX3X (DEAD-box helicase 3 X-linked)
- EGLN3 (egl-9 family hypoxia inducible factor 3)
- DSPP (dentin sialophosphoprotein)
- RLIM (ring finger protein, LIM domain interacting)
- CRKL (CRK like proto-oncogene, adaptor protein)
- ARCN1 (archain 1 coat protein complex I subunit delta)
- ZBTB1 (zinc finger and BTB domain containing 1)
- BIRC6 (baculoviral IAP repeat containing 6)
- TMEM184B (transmembrane protein 184B)
- HOOK2 (hook microtubule tethering protein 2)
- MRPS6 (mitochondrial ribosomal protein S6)
- CAPZA2 (capping actin protein of muscle Z-line subunit alpha 2)
- RBCK1 (RANBP2-type and C3HC4-type zinc finger containing 1)
- ANKLE2 (ankyrin repeat and LEM domain containing 2)
- APOLD1 (apolipoprotein L domain containing 1)
- CPEB2 (cytoplasmic polyadenylation element binding protein 2)
- GUK1 (guanylate kinase 1)
- KDM5B (lysine demethylase 5B)
- RAP2B (RAP2B, member of RAS oncogene family)
- FHIP1A (FHF complex subunit HOOK interacting protein 1A)
- CTBP2 (C-terminal binding protein 2)
- GPATCH2L (G-patch domain containing 2 like)
- RAPGEF2 (Rap guanine nucleotide exchange factor 2)
- LYST (lysosomal trafficking regulator)
- FBXO11 (F-box protein 11)
- ITGB1 (integrin subunit beta 1)
- EIF4A2 (eukaryotic translation initiation factor 4A2)
- GOLGA2 (golgin A2)
- GPRC5A (G protein-coupled receptor class C group 5 member A)

Decreased expression (100):
- TXNRD1 (thioredoxin reductase 1)
- TMSB10 (thymosin beta 10)
- GRAMD1B (GRAM domain containing 1B)
- MT2A (metallothionein 2A)
- SLC7A11 (solute carrier family 7 member 11)
- NAMPT (nicotinamide phosphoribosyltransferase)
- CEACAM6 (CEA cell adhesion molecule 6)
- CST3 (cystatin C)
- NDRG1 (N-myc downstream regulated 1)
- CYP24A1 (cytochrome P450 family 24 subfamily A member 1)
- LANCL2 (LanC like glutathione S-transferase 2)
- SLC38A1 (solute carrier family 38 member 1)
- HSP90AA1 (heat shock protein 90 alpha family class A member 1)
- LRP1B (LDL receptor related protein 1B)
- AKR1C1 (aldo-keto reductase family 1 member C1)
- PKM (pyruvate kinase M1/2)
- SEC61G (SEC61 translocon subunit gamma)
- CAV1 (caveolin 1)
- FTL (ferritin light chain)
- OSMR (oncostatin M receptor)
- RPL37A (ribosomal protein L37a)
- PDE4D (phosphodiesterase 4D)
- RPL35A (ribosomal protein L35a)
- RPS6 (ribosomal protein S6)
- SEMA3C (semaphorin 3C)
- PPFIA1 (PPFI scaffold protein A1)
- HSP90B1 (heat shock protein 90 beta family member 1)
- PRRC2C (proline rich coiled-coil 2C)
- ACTG1 (actin gamma 1)
- AREG (amphiregulin)
- RAB10 (RAB10, member RAS oncogene family)
- RPS3 (ribosomal protein S3)
- ANKRD12 (ankyrin repeat domain 12)
- RPLP1 (ribosomal protein lateral stalk subunit P1)
- LAMA4 (laminin subunit alpha 4)
- ITGA2 (integrin subunit alpha 2)
- NR3C1 (nuclear receptor subfamily 3 group C member 1)
- PHLDB2 (pleckstrin homology like domain family B member 2)
- CCND1 (cyclin D1)
- KRT7 (keratin 7)
- RPS12 (ribosomal protein S12)
- HSPA5 (heat shock protein family A (Hsp70) member 5)
- GPHN (gephyrin)
- JMJD1C (jumonji domain containing 1C)
- DTNA (dystrobrevin alpha)
- RPS25 (ribosomal protein S25)
- IFI6 (interferon alpha inducible protein 6)
- MYOF (myoferlin)
- THSD4 (thrombospondin type 1 domain containing 4)
- B2M (beta-2-microglobulin)
- S100A10 (S100 calcium binding protein A10)
- KTN1 (kinectin 1)
- NFKB1 (nuclear factor kappa B subunit 1)
- LAMC2 (laminin subunit gamma 2)
- FAF1 (Fas associated factor 1)
- ANKRD11 (ankyrin repeat domain 11)
- ACSL3 (acyl-CoA synthetase long chain family member 3)
- S100A9 (S100 calcium binding protein A9)
- RPS24 (ribosomal protein S24)
- PDIA3 (protein disulfide isomerase family A member 3)
- PRDX1 (peroxiredoxin 1)
- MGST1 (microsomal glutathione S-transferase 1)
- GPAT3 (glycerol-3-phosphate acyltransferase 3)
- PTPN12 (protein tyrosine phosphatase non-receptor type 12)
- FNDC3B (fibronectin type III domain containing 3B)
- RBM39 (RNA binding motif protein 39)
- RPS19 (ribosomal protein S19)
- DDX17 (DEAD-box helicase 17)
- LUC7L3 (LUC7 like 3 pre-mRNA splicing factor)
- LOC112694756 (uncharaterized LOC112694756)
- KMT2E (lysine methyltransferase 2E (inactive))
- TNPO1 (transportin 1)
- ARHGAP32 (Rho GTPase activating protein 32)
- CDCP1 (CUB domain containing protein 1)
- ALCAM (activated leukocyte cell adhesion molecule)
- S100A11 (S100 calcium binding protein A11)
- SRRM2 (serine/arginine repetitive matrix 2)
- RPLP2 (ribosomal protein lateral stalk subunit P2)
- PUM2 (pumilio RNA binding family member 2)
- ADNP (activity dependent neuroprotector homeobox)
- EGR1 (early growth response 1)
- SMYD3 (SET and MYND domain containing 3)
- GCLC (glutamate-cysteine ligase catalytic subunit)
- NPM1 (nucleophosmin 1)
- BABAM2 (BRISC and BRCA1 A complex member 2)
- POTEF (POTE ankyrin domain family member F)
- SCEL (sciellin)
- ZNF292 (zinc finger protein 292)
- RPL31 (ribosomal protein L31)
- EFNA5 (ephrin A5)
- TOP1 (DNA topoisomerase I)
- RAB27B (RAB27B, member RAS oncogene family)
- ADAM9 (ADAM metallopeptidase domain 9)
- EIF5B (eukaryotic translation initiation factor 5B)
- NFAT5 (nuclear factor of activated T cells 5)
- IER3 (immediate early response 3)
- MED13L (mediator complex subunit 13L)
- COXFA4L3 (cytochrome c oxidase associated subunit FA4L3)
- VOPP1 (VOPP1 WW domain binding protein)
- MATR3 (matrin 3)
